Organism: Rattus norvegicus
Source: Enrichr library DrugMatrix
Set type: genes differentially expressed in rat or human cells and tissues after a compound
Resource: https://ntp.niehs.nih.gov/drugmatrix/

Up-regulated or higher (276):
Abcb6, Abhd14b, Acaa1b, Acaa2, Acadl, Acadm, Acads, Acox1, Acsl4, Acsm2, Acy1, Adamtsl4, Ahcy, Akr7a3, Alad, Amacr, Apcs, Apoa2, Apoe, Arf5, Aspg, Tat, Atp6v1c1, Atp6v1h, Avpr1a,
Baat, Babam2, Bsg, Btf3, Bzw1, C18h18orf32, C9, Camk1, Canx, Carhsp1, Ccl6, Cd302, Cdc42, Cib1, Clk4, Cmbl, Cnpy3, Coa5, Col18a1, Copb2, Coq10a, Cox14, Cox7a2l, Cstb, Cul3,
Cxcl1, Cyb5a, Cyp26b1, Cyp2c22, Cyp2c6, Cyp3a18, Dcxr, Ddi2, Degs1, Dhrs1, Dhrs3, Dio1, Uox, Dpyd, Dpys, Dsp, Dusp3, Eci3, Eif2s1, Eif2s2, Eif4ebp1, Enpp2, Ephx1, Eps8, Erlin1,
Exosc4, F5, Fam98a, Fbxo21, Fbxo7, Fcna, Fmo1, Fmo5, Ftcd, Furin, Gadd45a, Gadd45gip1, Gcgr, Gck, Gda, Glul, Gnmt, Grpel1, Gsr, Gstm1, Gtf2b, Haao, Hacl1, Hadh, Hexa,
Hpn, Hprt1, Hsd17b2, Hsd17b6, HSD3B, Hspa8, Hspb8, Hspe1, Iah1, Id3, Igfbp2, Immt, Ipo7, Isoc2b, Itih3, Itpa, Jade1, Jup, Kansl2, Kat2b, Kdelr1, Klf15, Klkb1, Kynu, Lamtor1,
Lamtor2, Lcat, LOC100125365, LOC100912041, LOC120101643, Lrp1, Lsr, Lyve1, Map2k5, Marchf6, Mat1a, Mat2b, Mbl1, Mcee, Mpc1, Mrpl16, Mrpl28, Mrpl53, Mrpl9, Mrps24, Msrb1, Mst1, Mtarc1, Mtarc2, Mtch2,
Naxe, Ndufa5, Ndufb8, Ndufs7, Nedd4, Nedd8, Nherf1, Nipsnap1, Nit2, Npm1, Nr0b2, Nr1h4, Nr1i2, Nrbp2, Nubp1, Nudt21, Oxa1l, P4ha2, Pcsk6, Pdia4, Pdlim1, Pfdn1, Pfdn5, Pkdcc, Plg,
Plpp2, Pole4, Polr2i, Ppa1, Ppif, Ppp1ca, Ppp1cc, Ppp2r1b, Prdx4, Prodh1, Psma6, Psmb10, Psme1, Pttg1ip, Rab11a, Rab17, Rack1, Rbis, Rbks, Rbp1, Rbpms2, RGD1309362, RGD1564906, RGD1565889, Rnd2,
Rnf5, Rnh1, Rpl12, Rpl23, Rps19, RT1-Da, Sar1b, Scarb1, Sccpdh, Sdf2l1, Sds, Sec11a, Selenof, Selenow, Serp1, Serpina3c, Shmt2, Slc10a1, Slc17a5, Slc22a1, Slc22a7, Slc25a10, Slc25a20, Slc27a2, Slc2a2,
Slc3a2, Slc66a2, Slc6a13, Slc7a9, Smim14, Snx33, Srd5a1, Srrm2, Srsf5, Stat2, Sult1b1, Sult1e1, Swi5, Tbca, Tcp1, Tent2, Timcc, Timm10, Timm13, Tjp2, Tmed7, Tmem14c, Tmem176a, Tmem223, Tmem256,
Tmpo, Tmt1a, Tns1, Tprg1l, Trir, Tsku, Ttc1, Txndc15, Tyrobp, Ube2b, Ube2z, Unc50, Ung, Urah, Use1, Uso1, Usp2, Usp3, Usp5, Vdac2, Vnn1, Vps29, Wbp2, Xylb, Yipf1,
Zfp36l2

Down-regulated or lower (324):
Aadat Abat Abcb11 Acat1 Acly Acox2 Acsl1 Adh1c Adh4 Adipor2 Adora3 Adtrp Auh Agt Aif1 Aifm1 Akr1a1 Akr1c14 Alb Aldh3a2 Aldh6a1 Amfr Anapc5 Ang Anp32a
Aox1 Apoa1 Apoa5 Apoc1 As3mt Asgr1 Asic3 Atp5f1a Atp5f1c Atp5mc1 Atp5mc2 Atp5mc3 Atp5mf Atp5po Bach1 Bcas2 C10h5orf15 C13h1orf115 C1qb C1qbp C1s C2 C3 C4bpb C8b
Ca3 Cavin3 Cdc50a Cdh1 Cdip1 Cdo1 Cela1 CES5 Cfi Chchd3 Chpt1 Chst10 Churc1 Cideb Cisd1 Comt Cox5a Cp Cpb2 Cpq Crot Cxcl12 Cycs Cyp1a2 Cyp2c11
Cyp2e1 Cyp2f4 Cyp4f6 Cyp51 Cyp7a1 Cyp8b1 Ddc Ddx6 Depp1 Dgat2 Dnajc3 Dnase1l3 Dnpep Dstn Ebpl Eef1b2 Eef1g Ei24 Eif5 Enpp3 Esd Etfb F10 Fabp1 Fabp7
Fads1 Fah Fahd2a Fam162a Fasn Fbp1 Fbxo9 Fbxw5 Fetub Fgb Fth1 G6pc1 Gabarap Gamt Gbe1 Gc Gckr Ghdc Gjb1 Glod5 Gstt3 Gucy1b2 Hao2 Havcr1 Hhex
Hibadh Hmga2 Hmgcs1 Hmgn1 Hnrnpk Hnrnpm Hp Hrg Hsbp1 Hsd17b10 Hsd17b12 Hspa5 Ibsp Icam1 Id2 Idi1 Inhbe Irak1 Itih4 Kank1 Kcna2 Khk Kmo Kti12 Lamp2
Lamtor4 Ldha Ldhal1 Lgals8 Lhfpl3 Lipc Lman1 LOC120102456 LOC302085 LOC679725 Lrp6 Luc7l2 Mag Manf Mdh2 Mgst1 Mif Mrpl18 Mrpl27 Mrps5 Msmo1 Mxd4 Myd88 Ndfip1 Ndufa3
Ndufaf8 Ndufb10 Ndufb5 Ndufb7 Ndufs2 Ndufv2 Nfe2l2 Nipsnap3a Nit1 Nlgn2 Nme2 Nnt Nptxr Nr1h3 Nrep Nt5e Nudt4 Oaf Os9 Osgin1 Otc P4hb Pabir1 Pacc1 Pah
Park7 Pck1 Pdia3 Pdia5 Pecr Pemt Pex13 Pfkfb1 Pgap6 Pgk1 Pgrmc2 Phb2 Pigr Pkig Pklr Pnrc1 Pon1 Pon2 Popdc2 Ppcs Ppdpf Ppp1r3c Ppp4r3a Prdx1 Prelid1
Prodh2 Prph Psma4 Psmd2 Pts Pxmp2 Rab5if Rarres2 Rbm25l1 Rbm8a Rcl1 Rdh16 Reep6 RGD1561181 RGD1565157 Rida Rnase4 Rnf130 Rnls Rpl10 Rpl29 Rpl32 Rpl35a Rpl39 Rpl6
Rps11 Rps15 Rps17 Rps20 Rps3a Rps5 Rps8 Rpsa Scp2 Sdc2 Sdhb Sdhd Sephs2 Serpina3m Serpind1 Sert1 Shfl Sigmar1 Slc16a1 Slc19a2 Slc25a25 Slc25a30 Slc37a4 Slc38a4 Slco2b1
Slpi Smad5 Smpd1 Smpdl3a Snw1 Snx5 Sod1 Sod2 Spcs3 Spp2 Stac3 Stard7 Stmn1 Sult1a1 Sult2a1 Tacr1 Tgoln2 Timm23 Tm4sf4 Tmbim6 Tmed2 Tmed9 Tmem150a Tmem205 Tollip
Tpt1 Tsc22d1 Tspan31 Tst Tubb4b Txn1 Txnip Ugdh Ugp2 Ugt2b15 Unc5a Upb1 Uqcrc2 Uqcrh Vdac3 Vkorc1 Vmp1 Vps51 Vtn Wbp1l Wdr83os Wsb2 Ybx1 Zfp36l1

Gene list: Isotretinoin-13 mg/kg in Corn Oil-Rat-Liver-0.25d
